# CPC006 HCT116 6H-isoliquiritigenin-10.0

Organism: Homo sapiens
Source: Enrichr library LINCS L1000 Chem Pert
Set type: genes differentially expressed after treatment with a drug or compound
Resource: https://clue.io/

Up-regulated or higher (81):
- CAPZA2 (capping actin protein of muscle Z-line subunit alpha 2)
- KHSRP (KH-type splicing regulatory protein)
- CYTH1 (cytohesin 1)
- SPATA6 (spermatogenesis associated 6)
- ANKRD12 (ankyrin repeat domain 12)
- BNC2 (basonuclin zinc finger protein 2)
- PCCB (propionyl-CoA carboxylase subunit beta)
- DNAJC4 (DnaJ heat shock protein family (Hsp40) member C4)
- PLXNA1 (plexin A1)
- HLTF (helicase like transcription factor)
- EZH2 (enhancer of zeste 2 polycomb repressive complex 2 subunit)
- DAG1 (dystroglycan 1)
- MBNL2 (muscleblind like splicing regulator 2)
- DTL (denticleless E3 ubiquitin protein ligase adapter)
- CD81 (CD81 molecule)
- PRDX6 (peroxiredoxin 6)
- ADAM22 (ADAM metallopeptidase domain 22)
- CASKIN2 (CASK interacting protein 2)
- AP1M2 (adaptor related protein complex 1 subunit mu 2)
- SMC1A (structural maintenance of chromosomes 1A)
- CCHCR1 (coiled-coil alpha-helical rod protein 1)
- PRPF18 (pre-mRNA processing factor 18)
- SLC25A16 (solute carrier family 25 member 16)
- DICER1 (dicer 1, ribonuclease III)
- NSUN6 (NOP2/Sun RNA methyltransferase 6)
- ADRB2 (adrenoceptor beta 2)
- CLN3 (CLN3 lysosomal/endosomal transmembrane protein, battenin)
- ACTG1 (actin gamma 1)
- GAS2 (growth arrest specific 2)
- ASXL2 (ASXL transcriptional regulator 2)
- HEBP1 (heme binding protein 1)
- RFX1 (regulatory factor X1)
- RITA1 (RBPJ interacting and tubulin associated 1)
- DNASE1L1 (deoxyribonuclease 1 like 1)
- ATG9A (autophagy related 9A)
- CASP1 (caspase 1)
- ALDOB (aldolase, fructose-bisphosphate B)
- PARP2 (poly(ADP-ribose) polymerase 2)
- NR0B1 (nuclear receptor subfamily 0 group B member 1)
- CENPS (centromere protein S)
- KBTBD2 (kelch repeat and BTB domain containing 2)
- DNAH9 (dynein axonemal heavy chain 9)
- NOSIP (nitric oxide synthase interacting protein)
- CLCNKB (chloride voltage-gated channel Kb)
- BSPRY (B-box and SPRY domain containing)
- KANSL1L (KAT8 regulatory NSL complex subunit 1 like)
- NQO2 (N-ribosyldihydronicotinamide:quinone dehydrogenase 2)
- RFPL2 (ret finger protein like 2)
- BBS4 (Bardet-Biedl syndrome 4)
- LOXL1 (lysyl oxidase like 1)
- CDHR1 (cadherin related family member 1)
- GRM1 (glutamate metabotropic receptor 1)
- CAT (catalase)
- C6orf62 (chromosome 6 open reading frame 62)
- PTK2B (protein tyrosine kinase 2 beta)
- B9D2 (B9 domain containing 2)
- AASS (aminoadipate-semialdehyde synthase)
- BNIP3 (BCL2 interacting protein 3)
- SYNGR3 (synaptogyrin 3)
- CD86 (CD86 molecule)
- NREP (neuronal regeneration related protein)
- CREB3L1 (cAMP responsive element binding protein 3 like 1)
- CNOT4 (CCR4-NOT transcription complex subunit 4)
- IL17RC (interleukin 17 receptor C)
- OGT (O-linked N-acetylglucosamine (GlcNAc) transferase)
- C1orf56 (chromosome 1 open reading frame 56)
- IFNA2 (interferon alpha 2)
- IFNAR1 (interferon alpha and beta receptor subunit 1)
- FOXC2 (forkhead box C2)
- AVEN (apoptosis and caspase activation inhibitor)
- B3GALT1 (beta-1,3-galactosyltransferase 1)
- AMZ2 (archaelysin family metallopeptidase 2)
- SLC27A3 (solute carrier family 27 member 3)
- NR0B2 (nuclear receptor subfamily 0 group B member 2)
- IL16 (interleukin 16)
- PLXDC1 (plexin domain containing 1)
- HLF (HLF transcription factor, PAR bZIP family member)
- DNAI2 (dynein axonemal intermediate chain 2)
- EP300 (EP300 lysine acetyltransferase)
- ADRA1A (adrenoceptor alpha 1A)
- DDX18 (DEAD-box helicase 18)

Down-regulated or lower (56):
- ZSCAN2 (zinc finger and SCAN domain containing 2)
- IL15 (interleukin 15)
- ARID3B (AT-rich interaction domain 3B)
- GRK6 (G protein-coupled receptor kinase 6)
- FGFR3 (fibroblast growth factor receptor 3)
- FGA (fibrinogen alpha chain)
- ZNF79 (zinc finger protein 79)
- MX2 (MX dynamin like GTPase 2)
- IL17RB (interleukin 17 receptor B)
- BBS7 (Bardet-Biedl syndrome 7)
- ANKRD2 (ankyrin repeat domain 2)
- GRM5 (glutamate metabotropic receptor 5)
- ATN1 (atrophin 1)
- CTSS (cathepsin S)
- ASPH (aspartate beta-hydroxylase)
- CLEC1B (C-type lectin domain family 1 member B)
- CDC27 (cell division cycle 27)
- GNAT1 (G protein subunit alpha transducin 1)
- PPP6R1 (protein phosphatase 6 regulatory subunit 1)
- CHL1 (cell adhesion molecule L1 like)
- PPP1CA (protein phosphatase 1 catalytic subunit alpha)
- DOCK9 (dedicator of cytokinesis 9)
- ZNHIT6 (zinc finger HIT-type containing 6)
- ADI1 (acireductone dioxygenase 1)
- ZSCAN18 (zinc finger and SCAN domain containing 18)
- BCAP29 (B cell receptor associated protein 29)
- ABCD3 (ATP binding cassette subfamily D member 3)
- ARMH3 (armadillo like helical domain containing 3)
- EPHB1 (EPH receptor B1)
- SMYD3 (SET and MYND domain containing 3)
- CCHCR1 (coiled-coil alpha-helical rod protein 1)
- AMDHD2 (amidohydrolase domain containing 2)
- SATB1 (SATB homeobox 1)
- ARL3 (ARF like GTPase 3)
- PTPRF (protein tyrosine phosphatase receptor type F)
- MAP2K2 (mitogen-activated protein kinase kinase 2)
- ANGPT2 (angiopoietin 2)
- ARHGEF7 (Rho guanine nucleotide exchange factor 7)
- AKT2 (AKT serine/threonine kinase 2)
- ZNHIT2 (zinc finger HIT-type containing 2)
- DHX38 (DEAH-box helicase 38)
- TACC2 (transforming acidic coiled-coil containing protein 2)
- AURKA (aurora kinase A)
- ALG12 (ALG12 alpha-1,6-mannosyltransferase)
- PPP2R5D (protein phosphatase 2 regulatory subunit B'delta)
- CDKN1A (cyclin dependent kinase inhibitor 1A)
- FLNA (filamin A)
- TDRD3 (tudor domain containing 3)
- DCAF8 (DDB1 and CUL4 associated factor 8)
- DENR (density regulated re-initiation and release factor)
- LRP10 (LDL receptor related protein 10)
- PDE4DIP (phosphodiesterase 4D interacting protein)
- NEU2 (neuraminidase 2)
- MTCL1 (microtubule crosslinking factor 1)
- BAHCC1 (BAH domain and coiled-coil containing 1)
- ZNF783 (zinc finger protein 783)
